# Belumosudil_NCI-H596

Organism: Homo sapiens
Source: Harmonizome dataset Tahoe Therapeutics Tahoe 100M Perturbation Atlas
Set type: drug perturbation
Association: gene-drug perturbation associations by differential expression of gene following drug perturbation
Measurement: gene expression by RNA-seq

Belumosudil perturbation in NCI-H596 cell line (Tahoe Therapeutics)

Increased expression (100):
- NAMPT (nicotinamide phosphoribosyltransferase)
- SPAG9 (sperm associated antigen 9)
- PRRC2C (proline rich coiled-coil 2C)
- PPP1R15A (protein phosphatase 1 regulatory subunit 15A)
- GBE1 (1,4-alpha-glucan branching enzyme 1)
- RORA (RAR related orphan receptor A)
- TRIO (trio Rho guanine nucleotide exchange factor)
- NCOA3 (nuclear receptor coactivator 3)
- ELL2 (elongation factor for RNA polymerase II 2)
- APLP2 (amyloid beta precursor like protein 2)
- HELZ (helicase with zinc finger)
- ERO1A (endoplasmic reticulum oxidoreductase 1 alpha)
- DNAJC5 (DnaJ heat shock protein family (Hsp40) member C5)
- HERC4 (HECT and RLD domain containing E3 ubiquitin protein ligase 4)
- EIF3A (eukaryotic translation initiation factor 3 subunit A)
- PPP2R2A (protein phosphatase 2 regulatory subunit Balpha)
- FNDC3A (fibronectin type III domain containing 3A)
- RERE (arginine-glutamic acid dipeptide repeats)
- EZR (ezrin)
- NFKBIA (NFKB inhibitor alpha)
- KANSL1 (KAT8 regulatory NSL complex subunit 1)
- NCOR1 (nuclear receptor corepressor 1)
- PLCB1 (phospholipase C beta 1)
- B2M (beta-2-microglobulin)
- BIRC6 (baculoviral IAP repeat containing 6)
- ERC2 (ELKS/RAB6-interacting/CAST family member 2)
- AKAP13 (A-kinase anchoring protein 13)
- SLC2A3 (solute carrier family 2 member 3)
- RPL5 (ribosomal protein L5)
- LUC7L3 (LUC7 like 3 pre-mRNA splicing factor)
- KDM2A (lysine demethylase 2A)
- RBM33 (RNA binding motif protein 33)
- EFNA5 (ephrin A5)
- PICALM (phosphatidylinositol binding clathrin assembly protein)
- HNRNPU (heterogeneous nuclear ribonucleoprotein U)
- TBC1D22A (TBC1 domain family member 22A)
- FTH1 (ferritin heavy chain 1)
- PRELID2 (PRELI domain containing 2)
- EPS8 (EGFR pathway substrate 8, signaling adaptor)
- SMG1 (SMG1 nonsense mediated mRNA decay associated PI3K related kinase)
- FNDC3B (fibronectin type III domain containing 3B)
- KIF5B (kinesin family member 5B)
- AKT3 (AKT serine/threonine kinase 3)
- TM4SF1 (transmembrane 4 L six family member 1)
- NPM1 (nucleophosmin 1)
- CELF1 (CUGBP Elav-like family member 1)
- FLNB (filamin B)
- HUWE1 (HECT, UBA and WWE domain containing E3 ubiquitin protein ligase 1)
- PTK2 (protein tyrosine kinase 2)
- RPL36 (ribosomal protein L36)
- MEMO1 (mediator of cell motility 1)
- PDIA3 (protein disulfide isomerase family A member 3)
- USP34 (ubiquitin specific peptidase 34)
- ABTB2 (ankyrin repeat and BTB domain containing 2)
- UBA6 (ubiquitin like modifier activating enzyme 6)
- PGK1 (phosphoglycerate kinase 1)
- SPTBN1 (spectrin beta, non-erythrocytic 1)
- P4HB (prolyl 4-hydroxylase subunit beta)
- LRRFIP1 (LRR binding FLII interacting protein 1)
- COL5A2 (collagen type V alpha 2 chain)
- AFF4 (ALF transcription elongation factor 4)
- TFPI (tissue factor pathway inhibitor)
- SND1 (staphylococcal nuclease and tudor domain containing 1)
- SERPINE2 (serpin family E member 2)
- HIVEP2 (HIVEP zinc finger 2)
- PLOD2 (procollagen-lysine,2-oxoglutarate 5-dioxygenase 2)
- PARD3 (par-3 family cell polarity regulator)
- THOC2 (THO complex subunit 2)
- YWHAE (tyrosine 3-monooxygenase/tryptophan 5-monooxygenase activation protein epsilon)
- ZNF292 (zinc finger protein 292)
- TAX1BP1 (Tax1 binding protein 1)
- TAF15 (TATA-box binding protein associated factor 15)
- TXNRD1 (thioredoxin reductase 1)
- EGFR (epidermal growth factor receptor)
- ADAMTS6 (ADAM metallopeptidase with thrombospondin type 1 motif 6)
- STAT1 (signal transducer and activator of transcription 1)
- RASSF8 (Ras association domain family member 8)
- NALF1 (NALCN channel auxiliary factor 1)
- HSPD1 (heat shock protein family D (Hsp60) member 1)
- TCF7L2 (transcription factor 7 like 2)
- GARS1 (glycyl-tRNA synthetase 1)
- PPP1R12A (protein phosphatase 1 regulatory subunit 12A)
- CUX1 (cut like homeobox 1)
- EXT1 (exostosin glycosyltransferase 1)
- ARHGEF12 (Rho guanine nucleotide exchange factor 12)
- OGA (O-GlcNAcase)
- IER3 (immediate early response 3)
- NFKBIZ (NFKB inhibitor zeta)
- DSCAM (DS cell adhesion molecule)
- CALM2 (calmodulin 2)
- RICTOR (RPTOR independent companion of MTOR complex 2)
- ESYT2 (extended synaptotagmin 2)
- YAP1 (Yes1 associated transcriptional regulator)
- LOXL2 (lysyl oxidase like 2)
- EIF1 (eukaryotic translation initiation factor 1)
- ARID4B (AT-rich interaction domain 4B)
- TPD52 (tumor protein D52)
- ITGA2 (integrin subunit alpha 2)
- LIMA1 (LIM domain and actin binding 1)
- HNRNPC (heterogeneous nuclear ribonucleoprotein C)

Decreased expression (100):
GAPDH, TMSB10, MACF1, ROBO2, RPS8, SMYD3, ZBTB20, FN1, FMNL2, MT2A, SNX9, AGAP1, NKD1, MYCBP2, ACTG1, RPL26, MAML2, PPFIBP1, NFAT5, VIM, HMGA2, RPS6, MCL1, RBPJ, UBE2E2,
LIMS1, EEF2, MED13L, PSD3, NF1, SRRM2, MYO1E, ANKHD1, RPLP2, EGR1, BACE2, GMDS, RPS16, JMJD1C, KLF5, HDAC8, CDC42BPA, ARID2, HSPA5, ANKRD12, CARD16, GLG1, FOXP1, CD55, INHBA,
DPP10, ITGA6, NAV1, RAD51B, KRT8, RPL13A, TBC1D8, WASF2, ENO1, EIF4G3, MAP4, SPATA13, TANC2, CEMIP, KHDRBS1, ARFGEF2, THSD4, H3-3B, GOLGA4, KTN1, LOC112694756, IMMP2L, ZFAND3, PDE3A, KCNMA1,
PTMA, NDRG1, RPL37A, ZNF609, S100A6, ATP2B1, MAML3, TOR1AIP2, CD44, AKAP12, CNKSR3, RBM25, TTC3, S100A9, PITPNC1, RPLP1, SNX14, WSB1, FAF1, HNRNPK, FRMD5, ARPC2, COL6A1, SPIDR, ASAP1
